# BRD-A46186775_HYDROCORTISONE PHOSPHATE TRIETHYLAMINE_HCC515_6.0_h_10.0_um

Organism: Homo sapiens
Source: Harmonizome dataset LINCS L1000 CMAP Signatures of Differentially Expressed Genes for Small Molecules
Set type: small molecule perturbation
Association: gene-small molecule associations by differential expression of gene following small molecule perturbation
Measurement: gene expression by L1000 assay

Increased expression (82):
1060P11.3, ACSL1, AKAP12, ATP1B3, C1QA, C3, C5AR1, CA2, CD163, CD24, CD47, CDKN1A, CEBPD, CELF2, CHST15, CLIC5, CREG1, CRYBG1, CXCL2, CYP4B1, DEFB1, DEPP1, DLD, EGFR, EPHX1,
F13A1, FAM107A, FCGBP, FKBP5, FPR1, FZD6, GADD45B, GLUL, GPX3, HNRNPD, HP, HSD17B11, IGL, JAG2, JUNB, KLF9, KRT5, LAMA3, LOX, MAOA, MECOM, MT1M, MT1X, MTSS1, MXI1,
NAMPT, NEAT1, NFKBIA, NOTCH1, NPTX2, PDZD2, PER1, PFKL, PFN2, PLBD1, PPL, PRR15L, PTPRO, RAB25, RGS2, RHOB, S100A8, S100A9, SH3TC1, SIK1, SLC26A2, SLPI, SRGN, TCFL5, THAP11,
TLE1, TSC22D3, TXNIP, VSIG4, ZBTB16, ZFP36, ZFP36L2

Decreased expression (79):
AGTR1 ALDH1A3 AMIGO2 ARL4C ATP2B1 AXL AZGP1 CCL19 CCL2 CCN1 CD58 CDH2 CEACAM5 CEACAM6 CIAPIN1 CST1 CXCL1 CXCL12 CXCL8 DACH1 DLX2 DNAJC12 DST DUSP10 DUSP4
EGR2 EPHA3 FEZ1 FGF13 FOSL1 GALNT6 GATA6 IER3 JUN KDM3A KYNU LGALS1 LMCD1 LPXN LYN MAF MAP7 MARCKS MCOLN1 NIBAN1 NREP NTS PALLD PEA15 PHLDA1
PHLDA2 PIP PLAT PLAU PPIF PTN RBP1 SCGB2A2 SERPINE2 SLC27A2 SLC7A11 SMAD3 SMS SOX2 SPARC SPRY2 TBX3 TCN1 TENT5A TFF1 TFF3 TGFBI TLE4 TMEM47 TNC
TOX3 VCL YWHAE ZMIZ1
